# CA-48-SW47_0.1uM (part 2 of 2)

Organism: Homo sapiens
Source: Harmonizome dataset NIBR DRUG-seq U2OS MoA Box Gene Expression Profiles
Set type: drug perturbation
Association: gene-drug perturbation associations by differential expression of gene following drug perturbation
Measurement: gene expression by RNA-seq

Dose=0.1uM, Histamine H3 Receptor Inverse Agonists;Histamine H3 Receptor Antagonists targeting HRH3 (Novartis, 5450)

Decreased expression, continued:
RPL26L1, SMCHD1, B4GALT7, ZNHIT1, AGGF1, TRADD, C11orf58, CEBPZOS, MFN2, PDCD11, DPY19L1, RNF11, MLF2, PPP1R8, DUSP12, COA3, CADM4, IAH1, SCHIP1, DCLRE1B, DDX27, KPTN, HNRNPH3, ATG13, EFNA1,
PGLS, PTTG1, GDF11, NAXE, CLN6, AP1G2, KLHL36, MED21, EPN1, CDR2L, FTO, HGH1, SLC12A4, RPS20, TCTN3, EIF3K, MAFG, PLEK2, PSMC3, GSTO2, FAM241B, SPRYD4, ARMCX2, BRD4, SEC13,
POLR2J, CREG1, IDH1, SNX17, RPS18, HINT1, NFKB1, ZNF22, C1QTNF2, CNIH1, DCTN6, AKT3, TMEM25, NOP10, TELO2, ZBTB17, CYTH1, RPS23, MRPL38, MAGEB2, RBBP4, GNPTG, ATP5PD, BIRC2, IRS1,
MSTO1, SNN, RBM38, TRIP12, PFDN4, COG8, GATAD1, HYOU1, UBE2E2, FAM234A, ZSCAN29, ASH2L, FAM91A1, PKN2, AKAP8, ENAH, G6PC3, CAPN10, TEF, BAK1, IFI30, INHBA, SNX11, RPS24, PRKCA,
NDUFB5, CPSF7, DVL3, SOD2, TTL, HSD17B4, MAP4K2, RHEB, OLFML3, HIP1R, GTF2H5, TWSG1, NDUFB2, PIP4K2C, SSR4, ZNF771, UBA2, RAI14, DENND10, WDR48, UPP1, CLIC4, SNRPG, REXO4, PRAG1,
METTL1, SELENOH, IFI27L1, POTEF, PTPN1, RXRA, NCAPD3, SGPL1, TXNL1, WNK1, UTP11, RCN1, COL12A1, NR1H2, TIAL1, AGBL5, SURF6, MED12, SMPD4, TRAF3, CAPN2, STK24, C19orf12, STRBP, DPY30,
JDP2, CRYAB, AP2A2, TAX1BP1, PIDD1, CNN3, PDP2, PKN1, FGF1, RAB5A, PBK, TECPR1, TIMM17B, DOLPP1, GATA4, HSD17B8, MAP3K20, RPLP2, TMSB10, HDAC11, LIMS2, DCAF13, FKBP1B, ERO1A, DLAT,
ARFGEF2, HMGCL, MIGA2, ODF2, LDLR, HIKESHI, PAM16, PLK3, FLYWCH1, SUGCT, CCNC, SELENOW, PEX11B, ATP6V1D, VAMP2, CREB1, RCAN2, ZNHIT2, ZNF622, MIOS, CEP76, NCAPH2, NAT10, NBR1, NSUN2,
DST, TMSB15B, STRADA, TIMM13, NOA1, LHPP, PPCS, GSTT2, PPP6R1, COG4, CCZ1B, P4HB, LDHB, MED4, ZC3HAV1, DVL2, TM2D2, RIN3, CDC42EP1, CERCAM, SLC43A3, MTERF4, PITX1, RACGAP1, DDRGK1,
TRPT1, NUP98, CYB561D2, CIB1, CBX5, PTMA, EIF2D, DNAJC19, MUS81, PCNP, OTUD3, GTF2H1, HEMK1, ELP5, DDOST, SSH3, TANGO2, UBA52, TP53BP1, PUM2, SLC41A3, CHURC1, MIS18A, RGL2, WRAP53,
ESPL1, PIGU, RTKN2, DNAJC7, USP25, MRRF, B4GALT5, OPA3, CHMP1B, TLK2, CDC25C, CREB3L1, SELENOM, ATOX1, ZNF7, ERLIN1, COA5, NOL7, ANKRD39, HMGB1, EIF3J, PNPLA4, GATD1, RBM23, RBMX2,
DNAJA1, SERF1A, CACYBP, SMARCC2, MZT2B, PYGL, TMEM138, UQCR11, SARS2, PHLDB2, ETNK2, BCL2L11, HOXB7, TMX1, EDEM2, ATP5F1B, TRIAP1, UBE2A, DCBLD1, EI24, TMEM186, SLC22A17, IFNGR1, STN1, KRTCAP2,
HDDC3, KRT10, PPIL2, GTF2IRD1, NHSL2, TMEM120B, HSPB8, GSK3A, PNPLA2, PDCD10, UNC13D, PIAS3, WDR55, ZSCAN9, SYNCRIP, LSM10, NKAPD1, ARHGAP23, MAPK3, COPZ2, CTNND1, TMEM70, NME4, BRD9, LRRN1,
GTPBP2, DTX2, SUPT20H, CHST3, MRPS16, TOP2B, SCAND1, SPRED2, RASSF4, AGPAT5, RPP30, CCNA2, STAT6, EP400, RABL2A, IGF2R, DGKZ, MDFIC, NPM3, SDR39U1, SLC35F2, DCUN1D2, HS6ST1, SPACA6, DCAF12,
CANT1, SPG21, GPR137, GOLGB1, RPL10L, ANXA8L1, ZC3H15, PCBD1, ZNF346, ITM2C, PTRH1, SLC25A38, CERK, SPINDOC, ZFYVE27, ZNF668, ARVCF, NELFA, NPRL2, MRPL19, RAB2A, RAB8B, DCPS, MADD, TSR1,
RPUSD2, SMIM44, SNX2, ADH5, BTG3, EEF1E1, KPNA6, ZMYM3, P3H3, MGRN1, DPCD, GABARAPL1, CCNO, WDR59, PRKAR1A, SNAPC5, SDF2L1, WAC, FOXRED1, OCIAD2, CCT5, SRSF3, CAMK2N2, ENO1, GXYLT2,
FAM171A1, PIEZO1, LITAF, SLC25A32, ZNF789, IVNS1ABP, GLG1, L1CAM, TMEM271, MMP24, SPANXB1, SPATA20, TNRC6B, NUDT22, MCMBP, METTL4, NAE1, SNRPD2, RNF103-CHMP3, PARL, PPM1A, TINF2, DDX18, DAPK3, CYTL1,
SERPINH1, UQCRHL, CACFD1, BZW1, PROC, UBE2Z, RECQL5, KHDC1, NOMO1, SPTLC1, EIF4A3, UBQLN1, MRPL35, FOXJ2, NMU, CMTM3, BCL2L2-PABPN1, IRF2BPL, CYB5R1, RBM17, GPX8, SYAP1, TTYH1, QKI, BCAT1,
CAND1, SPPL3, ARMC7, STK25, SESN2, SLC31A1, MPP2, DCXR, PPM1M, LYPD1, RPL30, ERLIN2, RHNO1, PPP6R3, ALAS1, CREB3L4, COPB1, DPM2, ZNF90, FLNB, NOL10, TMEM238, FMC1-LUC7L2, RAB7B, ASL,
OST4, FSD1, SEC23B, PSMC3IP, INKA2, AP1G1, CDC42SE2, UBFD1, RASSF1, ASCC1, FOSL1, PFDN6, CAV1, ARRB2, BAX, NFRKB, SRP54, INSIG1, KIF11, FLOT1, DDX55, BLVRA, COMMD4, AGAP3, RBSN,
FTH1, SNX24, PDHA1, ZNF664, PPP4R3A, HAX1, UBXN11, SPSB1, TRIM25, RPRD2, NT5C2, C1QBP, TNFAIP1, SLC25A25, MRFAP1L1, PLEKHG2, FANCE, PLPBP, CRLF1, RPL28, EPS8L2, ATG10, RHOQ, PHKG2, MLXIP,
MEAK7, GTF2E2, RPL26, OXSR1, DESI2, ATP5PF, DPH5, BFAR, NIBAN2, SOWAHC, TLE1, UTP14A, PIGBOS1, MAGEA6, AMOTL1, CHAF1A, TWNK, SCARB2, ARAF, MYCBP2, PLAT, WDR70, VPS53, ASRGL1, SLC7A6,
METTL3, RBM22, EBNA1BP2, NKIRAS2, SENP2, DEDD, NSF, LRTOMT, PTDSS2, PNO1, EXOSC3, PHF20, STYX, RPS28, MFSD12, PSME4, SPC24, PRR5L, NDUFS2, SLC25A17, DBT, ABHD16A, TM2D3, ZBTB5, BMPR2,
GRK3, CABIN1, APTX, TNRC18, UBE2D4, PPP2R5C, DNAJA2, ADCK5, PXMP4, TRAPPC1, SNRPA1, RMP64, SAMD11, PHLPP2, TOP1MT, TMEM259, NDUFAF2, HMGN1, RASGRF1, CHAF1B, HMGB3, IARS2, PDF, MRPL42, CIAO2B,
LZTS2, THYN1, MAPKAPK2, C2orf42, PKNOX1, USP48, OSBPL10, ZHX1-C8orf76, CCNL1, DDX52, TNS1, C9orf85, STARD4, FBXL18, MSL3, TAOK1, STAU2, RPL18A, CTSH, SLC35A2, TRA2A, SLC29A4, OGFRL1, PLIN2, TOMM5,
TTF1, UBE2E1, TBC1D24, KANSL2, NDUFA6, RBP4, KPNA1, BTBD3, USP11, RFT1, IER2, ZRANB2, RAB29, TRAP1, RAB11FIP3, CCDC117, AOPEP, LAMA1, SUPT7L, ATXN7L3, MAFK, PCGF3, SIPA1L1, GBE1, NCAPH,
POP7, HLA-B, ATP5MG, RTN4R, ANKS6, TP53RK, TPRG1L, STK17A, TTC39C, BACE2, SMURF1, RAB11FIP4, SLC26A6, ATF6, METRN, TNFSF9, PON2, QTGAL, RETREG3, STAT1, ANKRD52, SNRNP40, TSPYL5, NCDN, ADGRB2,
DUS3L, TBPL1, KIAA0319L, AACS, SENP5, IPO11, VMA12, RPS15A, ARL2BP, SAMD1, TWF1, SH3BP1, FBXO44, TBC1D20, ELAC1, TRIM3, PPP4C, HSDL1, RIMS4, CNTROB, HENMT1, BAG2, PLAC8, STRN, RNF121,
UBE2L6, ZNF404, CUTA, ILF2, GSTM3, CPOX, CRADD, TRIM8, PEX2, PDCD6IP, ZNF48, CTU1, SRXN1, NFE2L1, SLC25A15, SLC5A6, MXD4, ATP6V0B, ADORA2B, COMMD6, BUB1, ANO10, ENOPH1, RMDN1, SATB2,
BIK, ZBTB45, LNP1, ZNF599, COPS4, CALCOCO2, RPL6, GNAI3, DNAJC15, MLLT6, SYS1, GUF1, RNF24, CMBL, TMEM106B, USP1, CHMP2A, PTPN21, CDK5RAP2, PRKCH, MRPS18B, RAD54L2, ZFP36L1, HMGXB4, PATL1,
SMYD5, LIMD1, IFNAR1, ENTPD4, TCHP, DDA1, YY1AP1, KRT15, RC3H2, TACC1, SMNDC1, SDHAF3, ENY2, SLC6A4, NIP7, MED25, RAB14, TENT5B, SMIM26, IWS1, RAD51D, HERPUD2, GBA2, NOL3, C8orf88,
PHAX, ADGRG1, SRI, DMTN, CHORDC1, AAMDC, LSM3, GLCE, TZMP1, SNX5, ACOT8, GIGYF1, EIF1B, XTBD1, TRNP1, NFS1, MYC, SELENOS, PRKX, NR1D1, REPS1, TMED3, SPTBN1, SLC50A1, ZNF609,
LMAN2L, ESRRA, COL6A2, CBX8, MRPS34, SMDT1, ALKBH3, RPL14, NEDD4, ARMC1, SS18L1, COX6C, OIP5, MTREX, WTIP, HYLS1, SLC25A3, NOL6, RWDD1, BRICD5, PPIC, OCEL1, MAPK9, GINS4, FBXO17,
SNRPB, EPB41L3, MINDY4, INAFM2, SAP30L, GPAA1, PROCR, GRB10, SLC1A4, PLPP5, ANKRD13B, ABHD4, URB1, AGPAT1, POLR2K, NGDN, CTU2, ACACA, PPFIA1, MAGED1, MTMR12, SIN3B, TNS3, PLAC9, SMG5,
SDC3, ST3GAL4, PMEPA1, ZNF394, CCDC167, SLC39A11, SPC25, MAST2, DDX11, ANXA3, UBN1, OGFOD1, DCAF8, BROX, ALKBH6, TIMELESS, SYNJ2BP, C1orf35, FOLR2, PPP2R5D, DNAJB1, DRC10, NDUFV2, MEIS3, MAPK8,
SYT12, MCM10, GMNN, ZC3H14, CEP78, FUBP1, FBXO25, MTOR, RAC2, CCNJL, SEPTIN5, FAM131A, GXYLT1, MRPL20, GSPT1, UAP1, SERPINE2, TRIM11, THAP12, DDX20, CHCHD5, DZIP1, HMMR, ABL2, SH3BP5,
P2RX4, DDIAS, F12, KLF13, FAM107B, DHX8, ENDOG, FAHD1, MAP3K4, MAB21L4, FAM120AOS, UPF1, ABHD10, GNA13, METAP1, BEX4, TUBA1A, ZNF358, CCDC88B, FNDC4, RPS19, ERGIC2, GLI2, CCT6A, TPD52,
FUCA2, RPN1, PVR, UXT, B4GAT1, ATP5PO, PIN4, RRP8, DNAJC4, SULT1A1, PPT2, SRGAP2, CAV2, GLI3, MAP2K5, KRT34, MIMS1, SIRT3, MRPS18C, MYL9, PKP4, ATP11A, CTC1, MPDU1, NOP2,
FECH, ARPC1A, NFKB2, CDK4, AKAP13, EIF6, ZNF695, NREP, LRRC23, BANP, DNAJA3, WNT11, VEZF1, HELZ, NAB2, CDYL, FUNDC1, GPC4, PIGS, PCLO, RPAIN, OGDHL, TOP3B, NAGLU, TERF2IP,
DNAAF5, UBE2L5, EFR3A, RANBP9, SQSTM1, ZRANB1, MAP3K13, RBM19, FYTTD1, CTNNAL1, TREX1, POLR2L, RAD54L, PDPN, TTLL4, COA4, MUC1, MDN1, NDUFB7, PLEKHJ1, TMED7, TBC1D16, PRMT7, INPP4A, TPM4,
MTRF1L, HIGD1A, TRIM26, CSE1L, GSDME, MSRA, CACNB3, AIF1L, DYNLT3, CDKN1B, TRAPPC6A, TYK2, POMT1, SNX6, SSBP1, DUSP2, FAM156B, PPP1R14B, HEXD, EPDR1, PSORS1C1, POLR3C, POLR1D, WASHC3, MFHAS1,
GRPEL1, ORC4, C1D, GAREM2, CCDC25, STARD5, ZCCHC17, POLL, NCALD, C1QTNF12, MCC, SLC38A12, SLC9D1, POFUT2, MTURN, NFKBIE, MIURF, LAMC1, PSMD2, MED30, MUC12, NPHP4, KBTBD2, GCAT, RRM1,
RPRD1B, CHMP2B, ADAM19, ADAT1, PEA15, PRXL2C, OGA, SMPDL3B, MAPK8IP1, RASSF2, MARK4, WWC2, MCU, JKAMP, MTMR4, KIF20B, CHSY1, CMC4, VPS26A, PIGC, RPAP1, DOHH, ATP5F1D, TRIM41, TSPAN6,
ALAD, SMAP1, ASAP1, TBC1D7, PTPRA, MSRB3, CCDC28B, SDK1, ZNF467, PACRGL, SOX17, SPNS1, ACOT13, PRPF40B, GSN, EHMT1, SETD5, MPHOSPH9, CHMP1A, CDA, TBC1D14, DCP1B, SDCBP, CLIP1, POLR3E,
IMMP1L, PPM1D, PINX1, RBBP6, LY6K, ARIH1, GNG5, ASPH, NDUFS5, RPL31, FAM20B, HNRNPUL2, WWP2, AMFR, MKKS, RFC4, RIMKLB, PRADC1, MCAT, TNPO1, THG1L, NDC1, SCLY, ARF5, CNOT2,
MAN2B1, PLAA, ARRB1, MEA1, NECTIN1, TRIM73, GGCT, LCOR, CAPZA2, EXOSC8, RARA, CHCHD1, VPS8, OSBPL5, TP53INP2, TEFM, PLEKHA8, C18orf32, TBC1D10B, RNF166, COL5A1, AK4, CDK13, GNAI1, LIN7B,
UFSP2, SMC4, GNAS, CMPK1, YIF1B, EPHB6, ACAD9, DIAPH1, VPS26B, COPRS, RXYLT1, EID2, AP3S2, SEC14L2, LAMTOR1, ELOVL6, RFXANK, HOXB3, EPHB4, ARPC2, NIT2, PEX14, LMO4, SDHC, TUBA3C,
COMMD3-BMI1, TK1, SRPK1, EMC6, MTG2, MAGEC1, ATG101, WDR4, NPM1, BLOC1S1, CNOT10, TSKU, XAGE5, KIAA1671, SNX7, ECHS1, WLS, OGFOD3, TLE3, BNIP2, SLC7A2, ABHD14A, DNMBP, LDHA, KBTBD4,
HCFC1R1, SLC35E1, CFAP97, MGLL, ZNF592, FBXW9, MFSD2A, TUBB4A, SNRNP200, TULP4, SEMA7A, RAB22A, C6orf15, TLE5, RHOBTB1, DHDDS, TOR3A, NPPB, NDUFA3, VSIG10, MORN2, DDX51, C3orf18, SRPRB, EID2B,
CAPN5, VPS26C, TMEM41A, FAM53C, NQO1, MINPP1, TK2, EP300, PLIN3, FIBP, NDUFA7, USP40, NAIF1, KIRREL1, TPR, AQR, INPP5K, ZFP90, N4BP1, ACSL3, DDTL, E2F7, ZNF496, ARHGEF12, SEPTIN6,
BAHD1, KMT5B, CATSPER1, ADCY8, LANCL1, PBRM1, MUSK, GOLGA2, MOB3A, CRELD1, EEPD1, NUP214, HMGN4, SEPHS2, RAP1GAP2, WDR76, DENR, MRPL36, NRIP3, WDR62, TRAPPC2, PICK1, SNAP23, CLCC1, LONP1,
DNAJC30, PSMB9, TMED9, DNAAF2, MAP3K11, ARHGAP11A, GDPD5, GPS1, ARHGEF26, COQ10A, COPS2, GABRB3, RSU1, HAUS2, UCKL1, IKBKB, TVP23C-CDRT4, GLTP, PCNT, IPO7, TMEM59, FIP1L1, DDIT3, DRAP1, ATP6V1A,
RAP1B, SLAIN2, PALM, CCDC136, AP1S1, VAMP7, ADAMTS6, WDR54, RCC2, ZC3H7B, SDHD, SLC25A13, MTFMT, THTPA, HDAC6, ARPC3, EFEMP2, GPSM2, RPN2, YBX3, NAP1L1, PCYT1A, TMEM268, IBA57, KCTD13,
EMC10, WDR47, EFNA4, PEBP1, BDH1, AGPS, ITPA, PMPCB, CTNNA1, NCBP1, CCNB1IP1, CXXC5, SCMH1, TCFL5, SORBS3, VBP1, PPHLN1, MGMT, KMT5A, COA1, RPL7L1, NUDT11, SOCS4, ATAT1, SNX19,
CEP55, LIN9, EIF4ENIF1, NABP1, PPP3CA, ANLN, UCHL3, OSBPL9, TM9SF3, RIN2, BOLA1, CASC3, PDPR, USP32, HOMER2, ROMO1, SUMO4, RPP21, NUDT16, SLC61A1, TOX4, TCAIM, SERINC3, RPS6KA4, GABPA,
NCF2, IREB2, SMN2, PDXDC1, CCL26, TIMM50, EIF3B, GAK, SLC9A3, COMMD2, JRK, PHIP, RBM7, HSDL2, ESCO2, LIMK1, NRAS, PCDHGA1, ZFHX3, QRICH1, NSUN4, TSLIG3A, SRSF6, TUG1, SF3B6,
FAR1, MRPL17, QSER1, MPRIP, DMWD, MED13, UBE2J1, WEE1, RANGAP1, PPP2R5E, MT1H, PHPT1, RGMB, EPS8, INO80, TMEM107, ABHD2, STX8, BRD8, SSRP1, AIFM1, MPHOSPH6, TMEM33, RNF144A, SLC25A4,
MARCKSL1, MPC2, TBC1D5, NDUFA8, MPPE1, RTL10, ASS1, RBM18, CPSF2, NUB1, DAAM2, KLHL5, RNPEPL1, AFMID, BEST1, MMADHC, WDR41, VRK2, TAB1, GSTP1, SMARCA5, ITGB3BP, PRPS2, RIOX1, SEMA3B,
NDUFA9, COL18A1, EDIL3, PPP2CA, NDC80, GLT8D1, ZBED8L, ANKRD10, TMBIM6, FASTKD5, TBCCD1, ATP13A2, RTKN, SRP19, MTF2, PABPC1L, DSN1, SIPA1L3, PYCR2, DNAL1, MAST3, RSRC2, B4GALT4, NR2C2, MARK3,
KHDRBS3, MRS2, SCARB1, MRM3, BTBD10, TOR2A, LGALSL, TSC22D3, AP4B1, APH1B, PANK4, KRI1, TMEM158, NFATC3, MAP3K12, MIF4GD, SCAF8, CPEB1, POLR2A, RAB21, SPTLC2, NT5C3B, ANKS3, RPL17-C18orf32, SEZ6L2,
ASF1A, LYSMD2, RGS10, TSPYL2, PICALM, NFATC1, ZDHHC2, GTF3C3, GNAI2, SBF1, RAD51, PACS2, CAVIN1, FUZ, SHFL, MBLAC1, C5orf24, ELMOD3, PLBD2, GNG4, JAZF1, PMVK, ACOT4, TAF1D, TIAM2,
GOLGA4, DERA, NCAM1, COL4A1, RINT1, METTL23, PLGRKT, EPB41L5, SP3, ELL, USP47, RDH10, UBE2D3, UBE4B, FARSB, REXO5, SLC7A6OS, ALKBH4, FBXL3, PPCDC, PRRX2, CCDC127, SETD1A, PPP6C, NTMT1,
SLC71A2, MAGT1, ATP6AP2, MRPL37, RBM26, ID3, LEMD2, CCNK, SMAD6, TPGS2, PAWR, TGIF2, RILPL1, SYT17, VASN, LRP3, TNFAIP8L2-SCNM1, GALNT17, ATPSCKMT, BMP5, SNRNP70, GGH, SCLT1, YPEL1, TTC17,
RBPMS2, HYAL3, PFDN5, VPS33B, TMEM87B, FERMT2, DDX54, ING1, SART3, CDKAL1, DCTN5, ARHGEF11, FLOT2, PCF11, NNT, MYBBP1A, PRKCI, NBPF26, DOK4, RASAL2, RIPOR2, GALNT10, FAAP20, RCAN3, GSR,
PLXNA1, KRT7, SERTAD2, NRF1, ANXA2, PARP6, TMX4, METTL2B, INAFM1, ZBTB35, MOB3C, SAPCD2, DOCK1, C1orf174, GAPDH, PHF19, RBFA, SEC61G, RALA, CFAP58, GMDS, MAGEA3, RFC3, ZNF644, CECR2,
VPS37B, TMEM160, RPL7A, METTL6, GTF2H4, KPNA4, VPS37D, MPV17L2, PLXNB1, ZKSCAN1, FBXO2, SLC27A1, PILRA, NIPA1, COPG1, DPP8, PPM1J, ING4, RGS12, VANGL1, SEC24C, TNK2, TMEM200C, SPDL1, ASPM,
CHCHD7, SLC7A11, RHBDF2, WDR20, ADAMTS12, INTS11, VPS18, SSH1, TMEM87A, THEM4, NUDT5, CIRBP, AJUBA, ZNF74, BTG2, MBD6, CMTM6, VEGFA, TCF12, ELMO2, MELTF, SETDB1, SUFU, MFN1, MRPL32,
EPHB3, GJA1, FURIN, HDLBP, SMAD5, MON1A, ZSCAN18, RPS19BP1, SUSD1, SSH2, TCEAL8, MGAT5, ADI1, PRSS2, MOB1B, PCNX4, RASL10B, APEX1, RNF25, FAM13B, RNF168, RUNDC1, CDK9, PRKCE, PHLDA1,
EXOC2, ARMCX3, L2HGDH, KLF16, ACTG1, TIMM21, PCED1A, SART1, TOR4A, RNASEH1, RAP1GDS1, EXOC5, DROSHA, HIRA, ZNF280D, AGO3, TULP3, POLR3A, ZDHHC18, NAT8, FGFR1, TMA7, PHC1, SLC25A22, TRAPPC12,
VPS11, EML4, C12orf43, STIMATE, CAPN15, EPB41L1, DYNC1LI2, TSC2, CCNDBP1, SKI, LRIG3, EEF2, TMEM161A, SRPX2, OLA1, B3GALT6, DNAJC8, CD44, HILPDA, ZNF747, MRPL33, UBXN2A, RNF170, FBXO42, LLGL1,
NUP62, REV1, SLC25A20, ATP5MC2, ARHGEF17, RPS29, ERN1, D2HGDH, PURA, NEDD8-MDP1, PIP4K2B, HSPA4, POLR2I, TP73, BHLHE40, SIX4, COASY, ALG8, DRAM2, CENPU, ATXN2L, ABRAXAS1, DDX60L, VPS9D1, PANX1,
ALG12, PER3, SLC44A2, DCP1A, BRD3, CEP57, EIF5A2, ACER3, SH3BGRL, TXNDC12, PHF2, PRIM1, NCAPG, GTF3C6, MLLT1, MOB3B, CHKA, FAM120A, ARMH3, GANAB, ARCN1, XYLT2, PRR7, AKAP8L, PGBD5,
HIBCH, EMC7, FAM110C, NDUFAF7, MRPL13, PHF13, TM9SF1, INTS7, CCND2, TBK1, EIF1AD, DPM3, FKBP14, TARBP2, PGF, CDC42SE1, NEK2, CTDP1, MEPCE, RYBP, KIAA0232, DGCR6L, CRLS1, SLC2A3, GRPEL2,
NPIPA2, GMEB2, SMIM19, STOM, IER3, HSD11B1L, RBL1, WDR43, SRSF2, BLM, NR6A1, TNFRSF12A, FKBP1A, BACE1, RDH14, TXNDC9, EDARADD, TSNAX, PSMB6, ADD3, PDE7A, ZNHIT6, MAGEA12, NACC2, NACC1,
DLL3, ICE1, KISS1, HMG20A, UBE2L3, MAPK11, NDUFAF3, FOXJ3, ITPKA, TMEM263, ZSWIM7, TRNAU1AP, SLC25A29, RAP2A, PDGFA, ATG2A, CCDC71, IGSF8, UQCRC1, DNAJB6, ZNF584, COMMD8, STAM2

Link: https://pubchem.ncbi.nlm.nih.gov/compound/5450
